Gene set: BRD-A01643550_PREDNISOLONE ACETATE_A549_24.0_h_10.0_um
Species: Homo sapiens
Database: Harmonizome dataset LINCS L1000 CMAP Signatures of Differentially Expressed Genes for Small Molecules
Set type: small molecule perturbation
Association: gene-small molecule associations by differential expression of gene following small molecule perturbation
Measurement: gene expression by L1000 assay

Increased expression (39):
- GCH1 (GTP cyclohydrolase 1)
- ANPEP (alanyl aminopeptidase, membrane)
- IKZF1 (IKAROS family zinc finger 1)
- SNAI2 (snail family transcriptional repressor 2)
- 1060P11.3
- HMGCS2 (3-hydroxy-3-methylglutaryl-CoA synthase 2)
- P2RY14 (purinergic receptor P2Y14)
- SELL (selectin L)
- CCN3 (cellular communication network factor 3)
- MME (membrane metalloendopeptidase)
- TCF7 (transcription factor 7)
- TSC22D3 (TSC22 domain family member 3)
- IFITM1 (interferon induced transmembrane protein 1)
- TXNIP (thioredoxin interacting protein)
- SERTAD2 (SERTA domain containing 2)
- MAPT (microtubule associated protein tau)
- SLC31A2 (solute carrier family 31 member 2)
- FAS (Fas cell surface death receptor)
- PIK3R1 (phosphoinositide-3-kinase regulatory subunit 1)
- NES (nestin)
- TLR2 (toll like receptor 2)
- TCIM (transcriptional and immune response regulator)
- EPHB2 (EPH receptor B2)
- KLF2 (KLF transcription factor 2)
- TCN1 (transcobalamin 1)
- FOXO1 (forkhead box O1)
- CSGALNACT1 (chondroitin sulfate N-acetylgalactosaminyltransferase 1)
- HSD11B1 (hydroxysteroid 11-beta dehydrogenase 1)
- GAS7 (growth arrest specific 7)
- FKBP14 (FKBP prolyl isomerase 14)
- HOXC6 (homeobox C6)
- AQP9 (aquaporin 9)
- EGFL6 (EGF like domain multiple 6)
- NCK1 (NCK adaptor protein 1)
- IDO1 (indoleamine 2,3-dioxygenase 1)
- HBB (hemoglobin subunit beta)
- GZMA (granzyme A)
- COL18A1 (collagen type XVIII alpha 1 chain)
- SERPINA1 (serpin family A member 1)

Decreased expression (60):
ABLIM1, AKR7A2, ARG2, ARHGAP29, ARHGDIB, BID, CD44, CD52, CDC45, CLIC4, CORO1A, CTNND1, DEGS1, EFS, EXOSC8, FST, FSTL1, GALNT7, GJA1, HLA-B, HLA-DPA1, HOXB2, IER3, IFI6, IGFBP3,
IGL, JUN, KIF20A, KLHL23, KRT23, LAPTM5, LMO3, MAP7, NRIP1, NT5E, NXN, PEA15, PEG10, PLAAT3, PLP2, PRKAR2B, PSIP1, PSMB8, RAP1GAP, RGS10, RPIA, S100P, SCD, SDC2, SGCE,
SRGN, TALDO1, TEX30, TFPI2, TMEM158, TOX3, TSPAN12, TXNDC9, WNT5A, WSB1
